# CPC001 HCC515 24H-mammea a/ba + a/bb-10.0

Organism: Homo sapiens
Source: Enrichr library LINCS L1000 Chem Pert
Set type: genes differentially expressed after treatment with a drug or compound
Resource: https://clue.io/

Up-regulated or higher (46):
- GRID2 (glutamate ionotropic receptor delta type subunit 2)
- NPHP4 (nephrocystin 4)
- CEP76 (centrosomal protein 76)
- CRISP1 (cysteine rich secretory protein 1)
- DDB1 (damage specific DNA binding protein 1)
- NPAS1 (neuronal PAS domain protein 1)
- C2CD5 (C2 calcium dependent domain containing 5)
- TAX1BP1 (Tax1 binding protein 1)
- FBXO9 (F-box protein 9)
- TCP11L1 (t-complex 11 like 1)
- ABCF2 (ATP binding cassette subfamily F member 2)
- HDGFL3 (HDGF like 3)
- SDHAF3 (succinate dehydrogenase complex assembly factor 3)
- BBS9 (Bardet-Biedl syndrome 9)
- COPS7A (COP9 signalosome subunit 7A)
- PSMB5 (proteasome 20S subunit beta 5)
- BTF3P11 (basic transcription factor 3 pseudogene 11)
- DCAF10 (DDB1 and CUL4 associated factor 10)
- CBLL1 (Cbl proto-oncogene like 1)
- MLN (motilin)
- CCL25 (C-C motif chemokine ligand 25)
- ATXN10 (ataxin 10)
- CPA4 (carboxypeptidase A4)
- CYP2E1 (cytochrome P450 family 2 subfamily E member 1)
- THAP11 (THAP domain containing 11)
- MRM2 (mitochondrial rRNA methyltransferase 2)
- COPS8 (COP9 signalosome subunit 8)
- DTX2 (deltex E3 ubiquitin ligase 2)
- FNDC3B (fibronectin type III domain containing 3B)
- DRD2 (dopamine receptor D2)
- MAIP1 (matrix AAA peptidase interacting protein 1)
- ENDOU (endonuclease, poly(U) specific)
- WNT6 (Wnt family member 6)
- DKFZP434A062 (uncharacterized LOC26102)
- CSDE1 (cold shock domain containing E1)
- SLC27A3 (solute carrier family 27 member 3)
- COPS7B (COP9 signalosome subunit 7B)
- CDH3 (cadherin 3)
- ATP1B1 (ATPase Na+/K+ transporting subunit beta 1)
- ASRGL1 (asparaginase and isoaspartyl peptidase 1)
- STXBP2 (syntaxin binding protein 2)
- CPD (carboxypeptidase D)
- ASPN (asporin)
- ERLIN1 (ER lipid raft associated 1)
- DYNC2LI1 (dynein cytoplasmic 2 light intermediate chain 1)
- CDHR1 (cadherin related family member 1)

Down-regulated or lower (46):
CAPRIN2, DNTTIP2, GTF2E2, ATF4, EGFL6, CREBBP, HESX1, CREBZF, BLOC1S1, ACTL8, BACH1, ADRA1A, BAHD1, DNAH3, ZMIZ1, ADGRE3, BABAM2, CBLB, CADM4, INPP1, EHD2, FOLH1, AAK1, ATP6V0E1, IFNA2,
BRAP, OXCT1, ARMCX6, EGFR, DIMT1, ATP8B4, NFX1, IL16, CASKIN2, OSGIN1, ANKRD36BP2, CEP85, GMIP, APRT, BMAL1, CA14, ARL6IP4, NIPSNAP1, ESRRA, ZC2HC1C, CD58
